Gene set: CPC004 PC3 6H-chlorthalidone-10.0
Species: Homo sapiens
Database: Enrichr library LINCS L1000 Chem Pert
Set type: genes differentially expressed after treatment with a drug or compound
Resource: https://clue.io/

Up-regulated or higher (6):
ZNF329 LSM14A EIF4B MRPL24 KCNMA1 DNTTIP2

Down-regulated or lower (9):
ARL4C, ASB4, ASMTL, BNC2, C5, CDK10, DAXX, DIAPH2-AS1, MAN2B1
